Set: bucladesine-3483
Species: Homo sapiens
Database: Harmonizome dataset CMAP Signatures of Differentially Expressed Genes for Small Molecules
Set type: small molecule perturbation
Association: gene-small molecule associations by differential expression of gene following small molecule perturbation
Measurement: gene expression by microarray

Increased expression (98):
- ALDH3B2 (aldehyde dehydrogenase 3 family member B2)
- GLS2 (glutaminase 2)
- ELOVL5 (ELOVL fatty acid elongase 5)
- ATP6V0A1 (ATPase H+ transporting V0 subunit a1)
- EPS8L1 (EPS8 signaling adaptor L1)
- SOX13 (SRY-box transcription factor 13)
- SLC7A1 (solute carrier family 7 member 1)
- RIPK1 (receptor interacting serine/threonine kinase 1)
- IL11 (interleukin 11)
- KRABD4 (KRAB domain containing 4)
- PTPRCAP (protein tyrosine phosphatase receptor type C associated protein)
- AKT2 (AKT serine/threonine kinase 2)
- SLC24A3 (solute carrier family 24 member 3)
- PSEN2 (presenilin 2)
- RHBDD3 (rhomboid domain containing 3)
- HNRNPD (heterogeneous nuclear ribonucleoprotein D)
- C1QTNF3 (C1q and TNF related 3)
- TH (tyrosine hydroxylase)
- BAIAP3 (BAI1 associated protein 3)
- SOX9 (SRY-box transcription factor 9)
- POM121L2 (POM121 transmembrane nucleoporin like 2)
- JRK (Jrk helix-turn-helix protein)
- ARHGDIG (Rho GDP dissociation inhibitor gamma)
- TUBA3D (tubulin alpha 3d)
- KDM8 (lysine demethylase 8 (putative))
- EPN1 (epsin 1)
- LAMP1 (lysosome associated membrane protein 1)
- TFAP2A (transcription factor AP-2 alpha)
- G6PC3 (glucose-6-phosphatase catalytic subunit 3)
- SGPL1 (sphingosine-1-phosphate lyase 1)
- FGF22 (fibroblast growth factor 22)
- CFLAR (CASP8 and FADD like apoptosis regulator)
- RUSF1 (RUS family member 1)
- NAAA (N-acylethanolamine acid amidase)
- RAB3IL1 (RAB3A interacting protein like 1)
- KATNB1 (katanin regulatory subunit B1)
- MDM2 (MDM2 proto-oncogene)
- MED18 (mediator complex subunit 18)
- EMID1 (EMI domain containing 1)
- PVR (PVR cell adhesion molecule)
- POMT2 (protein O-mannosyltransferase 2)
- ZNF428 (zinc finger protein 428)
- XRCC2 (X-ray repair cross complementing 2)
- PAX5 (paired box 5)
- OLFML2A (olfactomedin like 2A)
- TMT1A (thiol methyltransferase 1A)
- PIGR (polymeric immunoglobulin receptor)
- TIGD6 (tigger transposable element derived 6)
- MYOF (myoferlin)
- UGT2B15 (UDP glucuronosyltransferase family 2 member B15)
- SOCS1 (suppressor of cytokine signaling 1)
- SMIM14 (small integral membrane protein 14)
- SRRT (serrate, RNA effector molecule)
- NGLY1 (N-glycanase 1)
- SPRY2 (sprouty RTK signaling antagonist 2)
- MINK1 (misshapen like kinase 1)
- LHX6 (LIM homeobox 6)
- NDST2 (N-deacetylase and N-sulfotransferase 2)
- CBFA2T2 (CBFA2/RUNX1 partner transcriptional co-repressor 2)
- TMEM63A (transmembrane protein 63A)
- CASP10 (caspase 10)
- HECW1 (HECT, C2 and WW domain containing E3 ubiquitin protein ligase 1)
- DCAKD (dephospho-CoA kinase domain containing)
- TNFSF9 (TNF superfamily member 9)
- YIPF2 (Yip1 domain family member 2)
- SMTN (smoothelin)
- PICK1 (protein interacting with PRKCA 1)
- MAP3K6 (mitogen-activated protein kinase kinase kinase 6)
- MMP25 (matrix metallopeptidase 25)
- GRTP1 (growth hormone regulated TBC protein 1)
- HTR1E (5-hydroxytryptamine receptor 1E)
- LY6D (lymphocyte antigen 6 family member D)
- MZT2B (mitotic spindle organizing protein 2B)
- UROD (uroporphyrinogen decarboxylase)
- GNAS (GNAS complex locus)
- ALDH5A1 (aldehyde dehydrogenase 5 family member A1)
- TMEM242 (transmembrane protein 242)
- TRA2A (transformer 2 alpha homolog)
- FAM149B1 (family with sequence similarity 149 member B1)
- MYO1E (myosin IE)
- RGS12 (regulator of G protein signaling 12)
- KRT17 (keratin 17)
- PSIP1 (PC4 and SRSF1 interacting protein 1)
- APBA1 (amyloid beta precursor protein binding family A member 1)
- MAL (mal, T cell differentiation protein (MAL blood group))
- RNF122 (ring finger protein 122)
- ATOSB (atos homolog B)
- PLA2G6 (phospholipase A2 group VI)
- APOL6 (apolipoprotein L6)
- IGHG1 (immunoglobulin heavy constant gamma 1 (G1m marker))
- E2F4 (E2F transcription factor 4)
- CHKB (choline kinase beta)
- USF2 (upstream transcription factor 2, c-fos interacting)
- INKA2 (inka box actin regulator 2)
- TJAP1 (tight junction associated protein 1)
- SPTBN1 (spectrin beta, non-erythrocytic 1)
- THBD (thrombomodulin)
- IGFBP5 (insulin like growth factor binding protein 5)

Decreased expression (96):
ABHD4, ANXA2P3, ARHGAP10, ARL15, ARRB2, ASAP1-IT1, BCAS1, BEX4, BPHL, BTF3P12, CCP110, CD302, CDK20, CDK3, CDKN2AIP, CFAP44, CGREF1, CHPF, CNKSR1, CORO2A, CPSF7, CRY2, CSTA, DCUN1D2, DDX31,
DGKE, DNAJC28, DSCAM, EDAR, EHMT1, ELOVL4, ENTREP1, FBXO22, GARRE1, GBP2, GCNT2, GNA14, GPR143, GUCY1B2, H4C4, HLA-J, HSD17B11, IFI35, IFT70A, INPP5E, JMJD4, KCNN4, KDM5C, LAMB2, LMCD1,
LOC202181, LOC257152, LOC642236, LRP3, LRRC61, LYPD1, MTCP1, MTERF4, NBEAL2, NFE2L3, NPIPB15, NT5E, NXPH4, OGDH, PITPNM1, PITX2, POLR1HASP, PRELID3A, PSKH1, RFTN1, RNF126P1, RPH3AL, RPS6KA5, SAYSD1, SEMA4A,
SEMA4D, SLC12A8, SLC16A10, SLC35C1, SND1-IT1, STAG3L1, SUN2, SYT17, TDRD1, TMC5, TMPRSS3, TNKS2, TPCN1, TRABD, TTBK2, TUBG2, VCPIP1, VPS39, ZMAT5, ZNF282, ZNF816
